Organism: Homo sapiens
Source: Harmonizome dataset Tahoe Therapeutics Tahoe 100M Perturbation Atlas
Set type: drug perturbation
Association: gene-drug perturbation associations by differential expression of gene following drug perturbation
Measurement: gene expression by RNA-seq

Increased expression (100):
- NDRG1 (N-myc downstream regulated 1)
- NAMPT (nicotinamide phosphoribosyltransferase)
- ARRDC3 (arrestin domain containing 3)
- CES1 (carboxylesterase 1)
- TOP1 (DNA topoisomerase I)
- FHIP1A (FHF complex subunit HOOK interacting protein 1A)
- GSK3B (glycogen synthase kinase 3 beta)
- FNDC3B (fibronectin type III domain containing 3B)
- FAM13A (family with sequence similarity 13 member A)
- ERO1A (endoplasmic reticulum oxidoreductase 1 alpha)
- PTPRM (protein tyrosine phosphatase receptor type M)
- HNRNPU (heterogeneous nuclear ribonucleoprotein U)
- HELZ (helicase with zinc finger)
- SOD2 (superoxide dismutase 2)
- GNPDA1 (glucosamine-6-phosphate deaminase 1)
- SMAD3 (SMAD family member 3)
- RNF145 (ring finger protein 145)
- HOOK2 (hook microtubule tethering protein 2)
- RUNX1 (RUNX family transcription factor 1)
- OGT (O-linked N-acetylglucosamine (GlcNAc) transferase)
- HIVEP2 (HIVEP zinc finger 2)
- NUP58 (nucleoporin 58)
- PGK1 (phosphoglycerate kinase 1)
- KDM6A (lysine demethylase 6A)
- ADAM17 (ADAM metallopeptidase domain 17)
- HYOU1 (hypoxia up-regulated 1)
- NCKAP1 (NCK associated protein 1)
- VOPP1 (VOPP1 WW domain binding protein)
- GRB10 (growth factor receptor bound protein 10)
- ANKRD10 (ankyrin repeat domain 10)
- RICTOR (RPTOR independent companion of MTOR complex 2)
- NPTN (neuroplastin)
- MACF1 (microtubule actin crosslinking factor 1)
- ELL2 (elongation factor for RNA polymerase II 2)
- ANXA5 (annexin A5)
- PLEC (plectin)
- TSC22D2 (TSC22 domain family member 2)
- ARGLU1 (arginine and glutamate rich 1)
- RBPJ (recombination signal binding protein for immunoglobulin kappa J region)
- CNOT1 (CCR4-NOT transcription complex subunit 1)
- MYH9 (myosin heavy chain 9)
- TFG (trafficking from ER to golgi regulator)
- ARL8B (ARF like GTPase 8B)
- SLTM (SAFB like transcription modulator)
- TMEM165 (transmembrane protein 165)
- TPD52 (tumor protein D52)
- WAC (WW domain containing adaptor with coiled-coil)
- GLS2 (glutaminase 2)
- PM20D1 (peptidase M20 domain containing 1)
- PPP2R2C (protein phosphatase 2 regulatory subunit Bgamma)
- ATP2B1 (ATPase plasma membrane Ca2+ transporting 1)
- ADAM9 (ADAM metallopeptidase domain 9)
- ANKRD11 (ankyrin repeat domain 11)
- KCNMA1 (potassium calcium-activated channel subfamily M alpha 1)
- CAPZA2 (capping actin protein of muscle Z-line subunit alpha 2)
- ATP13A3 (ATPase 13A3)
- ANXA2 (annexin A2)
- PCBP2 (poly(rC) binding protein 2)
- ERRFI1 (ERBB receptor feedback inhibitor 1)
- CCNY (cyclin Y)
- ZNF292 (zinc finger protein 292)
- KCMF1 (potassium channel modulatory factor 1)
- SLMAP (sarcolemma associated protein)
- HNRNPA1 (heterogeneous nuclear ribonucleoprotein A1)
- CD109 (CD109 molecule)
- SEMA4B (semaphorin 4B)
- ROBO1 (roundabout guidance receptor 1)
- MYO5B (myosin VB)
- PPP1R15A (protein phosphatase 1 regulatory subunit 15A)
- RAD23B (RAD23 nucleotide excision repair protein B)
- USP3 (ubiquitin specific peptidase 3)
- HUWE1 (HECT, UBA and WWE domain containing E3 ubiquitin protein ligase 1)
- PTPN12 (protein tyrosine phosphatase non-receptor type 12)
- NFKB1 (nuclear factor kappa B subunit 1)
- WDR45B (WD repeat domain 45B)
- COLEC11 (collectin subfamily member 11)
- CAMTA1 (calmodulin binding transcription activator 1)
- MYO1B (myosin IB)
- NBAS (NBAS subunit of NRZ tethering complex)
- DHX15 (DEAH-box helicase 15)
- CPEB2 (cytoplasmic polyadenylation element binding protein 2)
- USP9X (ubiquitin specific peptidase 9 X-linked)
- PICALM (phosphatidylinositol binding clathrin assembly protein)
- TENT2 (terminal nucleotidyltransferase 2)
- EIF4B (eukaryotic translation initiation factor 4B)
- ECT2 (epithelial cell transforming 2)
- PDE8A (phosphodiesterase 8A)
- SLCO4A1 (solute carrier organic anion transporter family member 4A1)
- ITGB1 (integrin subunit beta 1)
- PUM2 (pumilio RNA binding family member 2)
- HNRNPA3 (heterogeneous nuclear ribonucleoprotein A3)
- AKAP13 (A-kinase anchoring protein 13)
- CRKL (CRK like proto-oncogene, adaptor protein)
- ANO6 (anoctamin 6)
- GCLC (glutamate-cysteine ligase catalytic subunit)
- AP1S3 (adaptor related protein complex 1 subunit sigma 3)
- LAMB3 (laminin subunit beta 3)
- CCNL1 (cyclin L1)
- SLC25A26 (solute carrier family 25 member 26)
- INSIG2 (insulin induced gene 2)

Decreased expression (100):
- GAPDH (glyceraldehyde-3-phosphate dehydrogenase)
- MT2A (metallothionein 2A)
- TMSB10 (thymosin beta 10)
- EGFR (epidermal growth factor receptor)
- TXNRD1 (thioredoxin reductase 1)
- UBC (ubiquitin C)
- PTMA (prothymosin alpha)
- HSP90B1 (heat shock protein 90 beta family member 1)
- LOC112694756 (uncharaterized LOC112694756)
- FTH1 (ferritin heavy chain 1)
- CD55 (CD55 molecule (Cromer blood group))
- FTL (ferritin light chain)
- PTGS2 (prostaglandin-endoperoxide synthase 2)
- ACTG1 (actin gamma 1)
- RPLP1 (ribosomal protein lateral stalk subunit P1)
- H1-0 (H1.0 linker histone)
- RPS27A (ribosomal protein S27a)
- MT1X (metallothionein 1X)
- ZMYND8 (zinc finger MYND-type containing 8)
- DDX17 (DEAD-box helicase 17)
- S100A10 (S100 calcium binding protein A10)
- HSPA5 (heat shock protein family A (Hsp70) member 5)
- LRP1B (LDL receptor related protein 1B)
- RPL35A (ribosomal protein L35a)
- EGR1 (early growth response 1)
- RPS24 (ribosomal protein S24)
- AKR1C1 (aldo-keto reductase family 1 member C1)
- BTG1 (BTG anti-proliferation factor 1)
- COXFA4L3 (cytochrome c oxidase associated subunit FA4L3)
- CSTB (cystatin B)
- RPS8 (ribosomal protein S8)
- MYL12A (myosin light chain 12A)
- LANCL2 (LanC like glutathione S-transferase 2)
- PNRC1 (proline rich nuclear receptor coactivator 1)
- IER3 (immediate early response 3)
- SLC38A1 (solute carrier family 38 member 1)
- ZBTB20 (zinc finger and BTB domain containing 20)
- BZW1 (basic leucine zipper and W2 domains 1)
- STC1 (stanniocalcin 1)
- PHLDA1 (pleckstrin homology like domain family A member 1)
- RPLP0 (ribosomal protein lateral stalk subunit P0)
- ANKHD1 (ankyrin repeat and KH domain containing 1)
- TPT1 (tumor protein, translationally-controlled 1)
- ARL6IP1 (ARL6 interacting reticulophagy regulator 1)
- BLZF1 (basic leucine zipper nuclear factor 1)
- MORF4L2 (mortality factor 4 like 2)
- CEACAM6 (CEA cell adhesion molecule 6)
- EIF1 (eukaryotic translation initiation factor 1)
- RPS12 (ribosomal protein S12)
- SPDYA (speedy/RINGO cell cycle regulator family member A)
- STAT1 (signal transducer and activator of transcription 1)
- YWHAZ (tyrosine 3-monooxygenase/tryptophan 5-monooxygenase activation protein zeta)
- PATJ (PATJ crumbs cell polarity complex component)
- RPS3 (ribosomal protein S3)
- RPL34 (ribosomal protein L34)
- CAV1 (caveolin 1)
- ASH1L (ASH1 like histone lysine methyltransferase)
- GOLGB1 (golgin B1)
- GNAS (GNAS complex locus)
- HLA-B (major histocompatibility complex, class I, B)
- NFE2L2 (NFE2 like bZIP transcription factor 2)
- FBXO11 (F-box protein 11)
- REL (REL proto-oncogene, NF-kB subunit)
- RPS25 (ribosomal protein S25)
- CCNI (cyclin I)
- NIPBL (NIPBL cohesin loading factor)
- LDHA (lactate dehydrogenase A)
- NF1 (neurofibromin 1)
- CALM1 (calmodulin 1)
- ANKRD12 (ankyrin repeat domain 12)
- RABGEF1 (RAB guanine nucleotide exchange factor 1)
- MKI67 (marker of proliferation Ki-67)
- PARP14 (poly(ADP-ribose) polymerase family member 14)
- YWHAB (tyrosine 3-monooxygenase/tryptophan 5-monooxygenase activation protein beta)
- AGR2 (anterior gradient 2, protein disulphide isomerase family member)
- RPS19 (ribosomal protein S19)
- S100A11 (S100 calcium binding protein A11)
- EMP1 (epithelial membrane protein 1)
- NBEAL1 (neurobeachin like 1)
- RPL37A (ribosomal protein L37a)
- RPL5 (ribosomal protein L5)
- CEP350 (centrosomal protein 350)
- TUT4 (terminal uridylyl transferase 4)
- RPL30 (ribosomal protein L30)
- LOC102724023 (glutamine amidotransferase class 1 domain containing 3B)
- RPS21 (ribosomal protein S21)
- SEMA3C (semaphorin 3C)
- CST3 (cystatin C)
- RSF1 (remodeling and spacing factor 1)
- GPRC5A (G protein-coupled receptor class C group 5 member A)
- CEACAM5 (CEA cell adhesion molecule 5)
- SLC38A2 (solute carrier family 38 member 2)
- ARIH1 (ariadne RBR E3 ubiquitin protein ligase 1)
- ANKRD17 (ankyrin repeat domain 17)
- ACAP2 (ArfGAP with coiled-coil, ankyrin repeat and PH domains 2)
- LAMA4 (laminin subunit alpha 4)
- PABPC1 (poly(A) binding protein cytoplasmic 1)
- WSB1 (WD repeat and SOCS box containing 1)
- PACS1 (phosphofurin acidic cluster sorting protein 1)
- ECD (ecdysoneless cell cycle regulator)

Gene list: Ligustrazine_NCI-H1573
Ligustrazine perturbation in NCI-H1573 cell line (Tahoe Therapeutics)
